Silenced gene: UNK
Species: Homo sapiens
Database: CM4AI KOLF21J CRISPRi Gene Perturbation Atlas, Harmonizome

Up-regulated genes (219):
LIX1 IL40 PEAK3 AKNAD1 TBC1D28 BATF PRUNE2 EFCAB9 GUCY2F SLC6A4 TRIM39 ARL14EPL CFAP299 PRSS53 BARX1 CCL15 UMOD ANKRD66 TCIM GNMT SLC39A12 CACNG1 DEPP1 UROC1 CLCNKA
ARRDC5 MIA CATSPERD BAAT SLC5A11 HERC5 PROZ HGFAC DNAAF1 PAX5 ANKRD55 PI15 ESM1 SRGN LMO1 DLC1 C8orf74 TLR5 LORICRIN PGR RBMS3 DNAAF6 CSAG1 ROM1 LCN12
LANCL3 UBE2L3 SLC46A3 KLRG1 AK4 ALX4 GABRG1 OR51G2 PI4KA GAREM2 TMPRSS11A ANXA13 RASGRF1 FNDC9 PCDHB13 S100A16 HK3 MGAM CCNE2 CERCAM BRWD1 ANKRD44 KLHDC3 AVPR1A GADL1
MROH2B COX7A1 HEPHL1 CCDC13 PCNX3 SFXN2 PCGF1 H2BC13 KLF2 CCDC83 CEP295NL VWCE IKBKB RIMBP2 MYOM3 PREX1 CELA2A MYH7 HAPSTR2 PECAM1 PIP HSPB9 PRR7 SI ART1
C10orf105 ACP4 GSTT4 GCSAM BNC1 BRINP2 MAPK11 C20orf204 CALHM1 BSX FSCN2 LTA ASPA ZNF648 XKRX PTPRQ FAM240C H2AC19 ANKRD65 DNAI4 MIP CLDN5 ZFP92 SMIM17 WT1
KCNS1 NOB1 MS4A12 S100B CNTFR PNLDC1 BEAN1 ZNF33A RGPD1 COX6A2 LAMP5 HBZ EPHX4 LRRC75A LRTM2 KCNK2 JPH1 KHDC3L OLIG2 NFATC1 MSMP KLK4 OTOP3 TEDC1 KCNA6
SNRPB LPO TMEM156 CCL5 SDS TEX13D ITGAM MITF OCM MMRN2 ARHGDIG JAML MYOC TREX2 GPX6 PLVAP TBPL2 UGT1A8 TAS1R1 GATA6 LIMS3 KLRK1 SERPINA5 WFDC1 SULT1A2
PAM16 TBX21 MNX1 GABRA1 TLR4 TGM5 CTSF CD34 NUBP2 HDLBP SETMAR ZIC4 EXOSC5 TPP1 HORMAD2 CCDC177 FBXO40 OR2A5 RNF25 COL15A1 SUCLG1 SIGLEC16 B3GNT8 NCR3 CASP4
TMEM176A C9 PLA1A PCDHA2 TGFBRAP1 ZNF560 NDP TPSD1 CST7 BDKRB1 DES AKR1B15 GLRA3 SLC26A4 SV2B SH2D7 SPATA12 NANOS3 CRHBP
